Organism: Homo sapiens
Source: Enrichr library Proteomics Drug Atlas 2023
Set type: proteins whose abundance changes after treatment with a compound
Resource: https://www.nature.com/articles/s41587-022-01539-0

Up-regulated or higher (143):
ABHD13, ACSM3, AGAP2, AK2, AKIRIN2, AKT1S1, ANAPC11, ANTXR1, APLF, APOB, ARHGAP44, ATXN7L3, BCL9, BDNF, CC2D2A, CCDC15, CCNE2, CD63, CDC34, CFAP58, CLASP2, CLIC6, CLN3, COL6A3, COX19,
CPLANE1, CYP51A1, DALRD3, DCAF17, DCAF5, DHCR24, DHRS13, DMD, DNAH1, DOCK11, DUSP5, EIF5A2, ERCC6, ESYT2, F2R, FAM193A, FAR1, FITM2, FTH1, FTL, FZD7, GCH1, GK5, GOLGA4, GPATCH4,
GPBP1L1, GREB1, GRK3, HAUS1, HBA1, HHEX, IFFO2, IFITM3, ITGB1BP1, KCNAB1, KIAA0586, KIF16B, KLK10, LAGE3, LRFN3, LRRK1, MAP2K5, MARCKS, MARK2, MBP, MCOLN1, MGAT1, MICB, MITD1, MPZL2,
MSLN, MTERF4, MYC, MYO9A, NDFIP2, NDRG2, NKAPD1, NOTCH3, NPHP1, PABPC1, PCOLCE2, PCSK9, PDP2, PIP, POLE4, POLR3K, PRIMPOL, PRXL2C, R3HCC1L, RAB24, REST, RFK, RGS12, RNASEL, RNF126,
RNF220, RPL37, SCARB2, SDF2, SEMA6B, SERF2, SESN1, SLC25A52, SLC30A3, SLC38A12, SLC5A3, SLC71A2, SMARCC2, SOS2, SPATA20, SPOPL, SRGAP3, ST6GAL1, TCF7L2, TIMP2, TIMP3, TIPE1, TM7SF3, TMEM205, TMEM208,
TMEM64, TMPPE, TOX2, TPST1, TRAK2, TRO, UBE2Q2, WASHC2C, WHR1, ZBTB3, ZFP64, ZNF184, ZNF430, ZNF431, ZNF445, ZNF551, ZNF749, ZNF791

Down-regulated or lower (144):
- SKIL (SKI like proto-oncogene)
- MOCS2 (molybdenum cofactor synthesis 2)
- SRSF9 (serine and arginine rich splicing factor 9)
- PLA2G12A (phospholipase A2 group XIIA)
- VAV1 (vav guanine nucleotide exchange factor 1)
- ZNF91 (zinc finger protein 91)
- FAM135B (family with sequence similarity 135 member B)
- DESI1 (desumoylating isopeptidase 1)
- SIGIRR (single Ig and TIR domain containing)
- SPIRE1 (spire type actin nucleation factor 1)
- ZNF92 (zinc finger protein 92)
- CAPN6 (calpain 6)
- FBRSL1 (fibrosin like 1)
- GATC (glutamyl-tRNA amidotransferase subunit C)
- JPT1 (Jupiter microtubule associated homolog 1)
- TENT2 (terminal nucleotidyltransferase 2)
- ZNF611 (zinc finger protein 611)
- NEIL1 (nei like DNA glycosylase 1)
- MIDN (midnolin)
- ATAT1 (alpha tubulin acetyltransferase 1)
- ZNF205 (zinc finger protein 205)
- CYB5R1 (cytochrome b5 reductase 1)
- DDX46 (DEAD-box helicase 46)
- ADCY10 (adenylate cyclase 10)
- CFAP410 (cilia and flagella associated protein 410)
- IER5L (immediate early response 5 like)
- CDKN1B (cyclin dependent kinase inhibitor 1B)
- ARMC5 (armadillo repeat containing 5)
- RNF146 (ring finger protein 146)
- NDUFA3 (NADH:ubiquinone oxidoreductase subunit A3)
- PCGF5 (polycomb group ring finger 5)
- E2F2 (E2F transcription factor 2)
- CALD1 (caldesmon 1)
- FAM241A (family with sequence similarity 241 member A)
- DMWD (DM1 locus, WD repeat containing)
- DYRK2 (dual specificity tyrosine phosphorylation regulated kinase 2)
- MARK4 (microtubule affinity regulating kinase 4)
- NCBP2AS2 (NCBP2 antisense 2 (head to head))
- ALKBH7 (alkB homolog 7, RNA demethylase)
- NFKBIL1 (NFKB inhibitor like 1)
- ZSWIM6 (zinc finger SWIM-type containing 6)
- ITPRIPL2 (ITPRIP like 2)
- DENND2D (DENN domain containing 2D)
- EPHB3 (EPH receptor B3)
- ABCC9 (ATP binding cassette subfamily C member 9)
- MAGEE1 (MAGE family member E1)
- TTLL4 (tubulin tyrosine ligase like 4)
- FYRD1 (FYRN and FYRC domains INO80 complex interactor 1)
- SLC2A13 (solute carrier family 2 member 13)
- MRAS (muscle RAS oncogene homolog)
- CDK18 (cyclin dependent kinase 18)
- NPHP3 (nephrocystin 3)
- TRMT2B (tRNA methyltransferase 2B)
- NAA38 (N-alpha-acetyltransferase 38, NatC auxiliary subunit)
- DES (desmin)
- MBNL2 (muscleblind like splicing regulator 2)
- PRKCH (protein kinase C eta)
- ZBTB14 (zinc finger and BTB domain containing 14)
- FBXO17 (F-box protein 17)
- SLC67A1 (solute carrier family 67 member 1)
- MEX3A (mex-3 RNA binding family member A)
- SIGMAR1 (sigma receptor chaperone 1)
- DIPK1B (divergent protein kinase domain 1B)
- LYPLA2 (lysophospholipase 2)
- FHOD3 (formin homology 2 domain containing 3)
- TNFRSF21 (TNF receptor superfamily member 21)
- FBXW9 (F-box and WD repeat domain containing 9)
- ZFP30 (ZFP30 zinc finger protein)
- TMC4 (transmembrane channel like 4)
- PEF1 (penta-EF-hand domain containing 1)
- TTC39B (tetratricopeptide repeat domain 39B)
- MAGEF1 (MAGE family member F1)
- PPT1 (palmitoyl-protein thioesterase 1)
- FGF2 (fibroblast growth factor 2)
- SULF2 (sulfatase 2)
- METTL9 (methyltransferase 9, His-X-His N1(pi)-histidine)
- TOR1AIP2 (torsin 1A interacting protein 2)
- CACNB3 (calcium voltage-gated channel auxiliary subunit beta 3)
- GNG5 (G protein subunit gamma 5)
- ZNF136 (zinc finger protein 136)
- MTFR1L (mitochondrial fission regulator 1 like)
- LDHD (lactate dehydrogenase D)
- HGH1 (HGH1 cochaperone)
- ELK1 (ETS transcription factor ELK1)
- ZNF317 (zinc finger protein 317)
- TBC1D25 (TBC1 domain family member 25)
- TIMM22 (translocase of inner mitochondrial membrane 22)
- MARCHF7 (membrane associated ring-CH-type finger 7)
- SLC43A2 (solute carrier family 43 member 2)
- FAM110A (family with sequence similarity 110 member A)
- ICAM1 (intercellular adhesion molecule 1)
- EVA1C (eva-1 homolog C)
- MKX (mohawk homeobox)
- GLMP (glycosylated lysosomal membrane protein)
- RNF13 (ring finger protein 13)
- TIMP1 (TIMP metallopeptidase inhibitor 1)
- PEX19 (peroxisomal biogenesis factor 19)
- UBXN8 (UBX domain protein 8)
- SEPHS2 (selenophosphate synthetase 2)
- SH2B3 (SH2B adaptor protein 3)
- STC2 (stanniocalcin 2)
- CHCHD4 (coiled-coil-helix-coiled-coil-helix domain containing 4)
- TMEM184B (transmembrane protein 184B)
- UBE2E2 (ubiquitin conjugating enzyme E2 E2)
- KITLG (KIT ligand)
- PLEKHH2 (pleckstrin homology, MyTH4 and FERM domain containing H2)
- GPD1 (glycerol-3-phosphate dehydrogenase 1)
- ZNF724 (zinc finger protein 724)
- TCP11L1 (t-complex 11 like 1)
- ZBTB49 (zinc finger and BTB domain containing 49)
- KLF5 (KLF transcription factor 5)
- STEAP3 (STEAP3 metalloreductase)
- STK26 (serine/threonine kinase 26)
- CCAR2 (cell cycle and apoptosis regulator 2)
- KALRN (kalirin RhoGEF kinase)
- CD58 (CD58 molecule)
- CCNQ (cyclin Q)
- INPP5A (inositol polyphosphate-5-phosphatase A)
- MAPK7 (mitogen-activated protein kinase 7)
- CCDC158 (coiled-coil domain containing 158)
- CISD3 (CDGSH iron sulfur domain 3)
- KPTN (kaptin, actin binding protein)
- SYN2 (synapsin II)
- TSSC4 (tumor suppressing subtransferable candidate 4)
- LMOD1 (leiomodin 1)
- ARHGEF26 (Rho guanine nucleotide exchange factor 26)
- GPATCH2L (G-patch domain containing 2 like)
- PARP16 (poly(ADP-ribose) polymerase family member 16)
- ING4 (inhibitor of growth family member 4)
- PLEKHA7 (pleckstrin homology domain containing A7)
- SUMF1 (sulfatase modifying factor 1)
- ZFP37 (ZFP37 zinc finger protein)
- FBLL1 (fibrillarin like rRNA 2'-O-methyltransferase 1)
- PIAS3 (protein inhibitor of activated STAT 3)
- CES2 (carboxylesterase 2)
- ZNF689 (zinc finger protein 689)
- GRK5 (G protein-coupled receptor kinase 5)
- ABHD4 (abhydrolase domain containing 4, N-acyl phospholipase B)
- BMP4 (bone morphogenetic protein 4)
- ZNF658 (zinc finger protein 658)
- CDC26 (cell division cycle 26)
- FBXO10 (F-box protein 10)
- MIS12 (MIS12 kinetochore complex component)
- MPV17 (mitochondrial inner membrane protein MPV17)

Gene set: Eletriptan
